Set: Ofloxacin-3000 mg/kg in Water-Rat-Heart-3d
Species: Rattus norvegicus
Database: Enrichr library DrugMatrix
Set type: genes differentially expressed in rat or human cells and tissues after a compound
Resource: https://ntp.niehs.nih.gov/drugmatrix/

Up-regulated or higher (292):
Abi3bp, Abra, Acadl, Acadm, Acot13, Acox1, Actr10, Adora3, Adprhl1, Alas1, Aldh6a1, Ankrd10, Ankrd13c, Anxa1, Apoe, Arl2bp, Arl6ip5, Arl8b, Arrdc2, Asb8, Atp1b1, Atp5f1a, Atp5f1c, Atp5mf, Atp5po,
Atp6v1f, Bag3, Bckdhb, Bola1, Bri3, Bzw2, C1qb, Calm2, Cav1, Cavin1, Ccdc141, Ccdc80, Ccn2, Ccni, Cd36, Cd63, Cdv3l1, Cebpd, Cert1, Chchd3, Chpt1, Chrac1, Cidea, Ckm, Cltc,
Col4a5, Col6a1, Cops2, Cops4, Coq3, Cox5a, Cox7b, Cox8b, Cpt1b, Cs, Csrp3, Ctla2a, Ctnnal1, Ctsf, Cycs, Dab2ip, Dcn, Decr1, Dennd5a, Depp1, Dkk3, Dmac2, Dnaja2, Dnajc8, Dsp,
Dstn, Dusp11, Ece1, Efr3a, Eif3h, Eif5, Eif5b-ps1, Eln, Enc1, Exosc4, Fabp4, Fam111a, Fam162a, Fbxw5, Fgf9, Fgl2, Fh, Fhl1, Fkbp5, Flna, Fmc1, Fth1, Fundc1, Fyco1, Fyttd1,
G3bp2, Gclm, Glod5, Glul, Gpcpd1, Gpihbp1, Gripap1, Gstp1, Hadhb, Herpud1, Hmga2, Hmgb1, Hnrnpa1, Hnrnpk, Hnrnpm, Htra3, Id1, Ifngr1, Ifrd1, Ilk, Irf2bpl, Itgb1, Ivns1abp, Jam2, Kank1,
Kdelr2, Khdc4, Klf9, Kmt5a, Lamtor2, Ldaf1, Ldhal1, Ldhb, Lgals3, Lhfpl6, Lmod2, LOC120101643, LOC494529, LOC690109, Ltap1, Luc7l2, Lyve1, Lyz2, Marchf6, Mdh2, Mfn1, Mfn2, Mgp, Mier1, Mlip,
Mrps5, Msl2, Mtarc2, Mtus1, Mxd4, Myh11, Myh9, Napg, Ndel1, Ndfip1, Ndufa5, Ndufb7, Ndufs6, Ndufv2, Nedd4, Nek7, Nexn, Nlgn2, Nme2, Nnt, Nomo1, Npm1, Nptn, Nrbp2, Nudt4,
Nudt7, Obscn, Optn, Oxr1, Palm2akap2, Pde4dip, Pdk4, Pdlim1, Pdlim3, Penk, Per1, Perp, Pfdn2, Plaat3, Pln, Pnpla2, Pnrc2, Poglut3, Popdc2, Ppfibp1, Ppp1cb, Ppp1r3c, Prdx1, Prkar1a, Prodh1,
Psmd2, Ptcd3, Ptpn11, Pts, Qki, Rapgef5, Rbm39, Rbpms, Resf1, Retreg1, Retsat, RGD1561181, RGD1564906, Rheb, Rnase4, Rpl23, Rpl32, Rpl6, Rps17, Rps19, Rps20, Rps3a, Rps5, Rps6, Rps7-ps20,
Rps8, Rsl1d1, Scn7a, Selenop, Sesn1, Sh3bgr, Shmt2, Sik1, Slain2, Slc16a1, Slc25a20, Slc25a4, Slc4a1ap, Slc7a6, Sln, Snrpel1, Snx5, Son, Sorbs1, Spag9, Sparcl1, Spsb1, Sptbn1, Srsf11, Srsf5,
Stard10, Stt3b, Sulf2, Sult1a1, Sumo3, Tacr1, Tarbp2, Tcp1, Tcp11l2, Tgoln2, Thbs4, Tle5, Tmed2, Tmed9, Tmem252, Tmem50a, Tmem65, Tmod1, Tnfsf12, Tnip2, Tnrc6a, Tns1, Tob2, Tpd52l1, Trappc13,
Tsc22d3, Txlnb, Txndc12, Txnip, Ugp2, Uqcrc2, Uqcrh, Urod, Use1, Vdac2, Vdac3, Vegfa, Vim, Wbp1l, Ybx1, Zfand6, Zfp638

Down-regulated or lower (308):
Atp5f1d, Slc12a7, Tmem50b, C18h18orf32, Psmb7, Tnfrsf12a, Pfdn1, Rac1, Snx3, Sert1, Card19, Coa5, Phpt1, Egln3, Adra1b, Mpc1, Tln1, Cuta, Trim72, Myl3, Itga7, Pklr, Mmp15, Dusp7, Cox17,
Uxt, Coq7, Mrpl53, Immt, Msrb1, Sf3b2, Pitpnb, Ndrg4, Anapc5, Tuba1b, Plpp3, Dnajc15, Swi5, Apln, Rpl10a, Eef1b2, Ctdsp1, Dhrs11, Ltbp4, Mrpl10, Lman1, Araf, Arhgef7, Rraga, Cavin3,
Rhoc, Fhl2, S100a16, Rnf114, Paqr6, Cox10, Ppp1r18, Mfge8, Lamtor4, Ywhag, Mrps16, Rere, Slc38a2, Rpl39, Ppp1r9b, Atp5mc3, Hspa5, Emc6, Rrad, Hspb6, Alas2, Rpl10, Hspe1, Higd2a, Napa,
Ndufs7, Csde1, Mrpl45, Mrpl17, Arf5, Myadm, Nit2, Col5a1, Vps29, Tpm1, Rab3a, Ca14, Actn2, Nap1l4, Hhatl, Dynll1, Mybpc3, Ywhah, Cxxc5, S100a1, Xirp1, Mrpl41, Id3, Ubxn6, Ndufa3,
Pip5k1c, Chst10, Guk1, Atp5mc1, Tmem14c, Kgd4, Shank3, C1qbp, Serf2, RT1-Da, Marcks, Ctbp1, Btg2, Fkbp1a, Sms, Timm21, Bsg, Mtch2, Eef2, Apoo, Rpl12, Babam1, Cox14, Babam2, Kmt2b,
Ivd, Arhgdib, Mrpl28, Efnb3, Lamtor1, Vegfb, Akt1, Stmn1, Mrpl16, Pla2g5, Clcn1, Slc48a1, Ciapin1, Crat, Hk1, Mcee, Furin, Mcrip2, Cul3, Ndufb8, Psmb3, Ucp2, Wdr83os, Tyrobp, Atp5mc2,
Phldb1, Ndufb10, Mrpl9, Mrps7, Sdhb, Clic2, Tmem256, Tpt1, Tsc22d1, Tmem126a, Timm17a, Trim28, Kansl3, Spink8, Ddx6, Ibsp, Gfm1, Mrps18b, Grn, Pmvk, Marcksl1, Tubb4b, Hand1, Prpf6, Usp5,
Acat1, Cstb, Alb, Psmd11, Ubl4a, Pgk1, Uqcc1, Hacd1, Rab11b, Oxa1l, Rps11, Tnni3, Mbd3, Bola3, Col4a1, Puf60, Ccdc167, Smyd2, Mag, Zeb1, Fos, Esd, Emc10, Arid2, Mrps24,
Inpp5a, Pmm2, Habp4, Isg20l1, Gja1, Macrod1, G0s2, Selenow, Calm3, Ccnd2, Cyb5a, Tfrc, Ptpa, Prph, Dnpep, Asic3, Maf1, Cops9, Rtl8a, Hmgn1, Ldha, Tppp3, Banf1, Tubb5, Cox7a2l,
Nrep, Pacsin3, Acads, Rangrf, Abtb2, Smtn, Wsb2, Brd2, Pcsk7, Mrps9, Ndufb11, Smad5, Ppif, Tmcc2, Plxnd1, Itgb1bp2, Pcmtd2, Gadd45a, Pgap6, Igfbp5, Sdf4, Cd74, Hrc, Rrp7a, Smpd1,
Adam15, Rps10, Tcea3, Alpk3, Mrps14, Uqcc2, Tmem38a, Cisd1, Pabir1, Lage3, Tspan3, Lynx1, Sod2, Nudt3, Khk, LOC100910973, Capn15, Plpp7, Psme1, Akr1a1, Rai14, Gnb1, Acta1, Tomm22, Tmem147,
Ntmt1, Hopx, Phospho1, Idh3g, Kiaa1191, Tpm4, Tmem134, Ppa1, Ndufaf8, Pdk1, Ola1, Hcfc1r1, Echs1, Iqsec2, Rbpms2, Pkdcc, Sdhd, Micos10, Lgals3bp, Bckdk, Casq1, Rps15, Bmal1, Acaa2, Ndufb5,
Mrps25, Pgam1, Plec, Rasl10b, Pcsk6, Sorbs2, Tsc22d4, Kcnk3
